# RVX-208

Organism: Homo sapiens
Source: Enrichr library Proteomics Drug Atlas 2023
Set type: proteins whose abundance changes after treatment with a compound
Resource: https://www.nature.com/articles/s41587-022-01539-0

Up-regulated or higher (145):
- ABLIM2 (actin binding LIM protein family member 2)
- ADIRF (adipogenesis regulatory factor)
- AFF1 (ALF transcription elongation factor 1)
- AHNAK (AHNAK nucleoprotein)
- AHNAK2 (AHNAK nucleoprotein 2)
- ALAD (aminolevulinate dehydratase)
- APLP2 (amyloid beta precursor like protein 2)
- ARL13B (ARF like GTPase 13B)
- ARSD (arylsulfatase D)
- ARVCF (ARVCF delta catenin family member)
- ASNS (asparagine synthetase (glutamine-hydrolyzing))
- AZGP1 (alpha-2-glycoprotein 1, zinc-binding)
- BAIAP3 (BAI1 associated protein 3)
- BBS2 (Bardet-Biedl syndrome 2)
- BLOC1S4 (biogenesis of lysosomal organelles complex 1 subunit 4)
- CAPN5 (calpain 5)
- CASTOR2 (cytosolic arginine sensor for mTORC1 subunit 2)
- CCNDBP1 (cyclin D1 binding protein 1)
- CEMIP2 (cell migration inducing hyaluronidase 2)
- CIRBP (cold inducible RNA binding protein)
- CLU (clusterin)
- CNEP1R1 (CTD nuclear envelope phosphatase 1 regulatory subunit 1)
- CNNM3 (cyclin and CBS domain divalent metal cation transport mediator 3)
- CSGALNACT2 (chondroitin sulfate N-acetylgalactosaminyltransferase 2)
- DCXR (dicarbonyl and L-xylulose reductase)
- DGKQ (diacylglycerol kinase theta)
- DHRS2 (dehydrogenase/reductase 2)
- DLGAP4 (DLG associated protein 4)
- DNAJC1 (DnaJ heat shock protein family (Hsp40) member C1)
- DNAL4 (dynein axonemal light chain 4)
- DNM1L (dynamin 1L)
- DOP1A (DOP1 leucine zipper like protein A)
- DOP1B (DOP1 leucine zipper like protein B)
- EFNB2 (ephrin B2)
- ELL2 (elongation factor for RNA polymerase II 2)
- ENC1 (ectodermal-neural cortex 1)
- EPG5 (ectopic P-granules 5 autophagy tethering factor)
- EPM2AIP1 (EPM2A interacting protein 1)
- EPPK1 (epiplakin 1)
- EVI5L (ecotropic viral integration site 5 like)
- FAM234A (family with sequence similarity 234 member A)
- FLNB (filamin B)
- GBA2 (glucosylceramidase beta 2)
- GCH1 (GTP cyclohydrolase 1)
- GLG1 (golgi glycoprotein 1)
- GLRX2 (glutaredoxin 2)
- GREB1 (growth regulating estrogen receptor binding 1)
- H1-0 (H1.0 linker histone)
- HECTD4 (HECT domain E3 ubiquitin protein ligase 4)
- HELZ2 (helicase with zinc finger 2)
- HPS4 (HPS4 biogenesis of lysosomal organelles complex 3 subunit 2)
- HSBP1 (heat shock factor binding protein 1)
- IRX4 (iroquois homeobox 4)
- ISCA1 (iron-sulfur cluster assembly 1)
- ITGB4 (integrin subunit beta 4)
- KANK2 (KN motif and ankyrin repeat domains 2)
- KCTD21 (potassium channel tetramerization domain containing 21)
- KDM4C (lysine demethylase 4C)
- KHNYN (KH and NYN domain containing)
- KLHDC10 (kelch domain containing 10)
- KLHL24 (kelch like family member 24)
- KLHL9 (kelch like family member 9)
- LAMB2 (laminin subunit beta 2)
- LRCH4 (leucine rich repeats and calponin homology domain containing 4)
- LRP10 (LDL receptor related protein 10)
- LRP11 (LDL receptor related protein 11)
- MAP1LC3B2 (microtubule associated protein 1 light chain 3 beta 2)
- MAP2 (microtubule associated protein 2)
- MIGA2 (mitoguardin 2)
- MLLT3 (MLLT3 super elongation complex subunit)
- MT1E (metallothionein 1E)
- MT1F (metallothionein 1F)
- MT1X (metallothionein 1X)
- MT2A (metallothionein 2A)
- MYBPC1 (myosin binding protein C1)
- NAGK (N-acetylglucosamine kinase)
- NCKIPSD (NCK interacting protein with SH3 domain)
- NEDD4 (NEDD4 E3 ubiquitin protein ligase)
- NEU1 (neuraminidase 1)
- OGDH (oxoglutarate dehydrogenase)
- OPA3 (outer mitochondrial membrane lipid metabolism regulator OPA3)
- OSBPL2 (oxysterol binding protein like 2)
- P4HA1 (prolyl 4-hydroxylase subunit alpha 1)
- PCK2 (phosphoenolpyruvate carboxykinase 2, mitochondrial)
- PCYT1B (phosphate cytidylyltransferase 1B, choline)
- PDE6D (phosphodiesterase 6D)
- PEX13 (peroxisomal biogenesis factor 13)
- PLA2G15 (phospholipase A2 group XV)
- PLA2G4B (phospholipase A2 group IVB)
- PLD3 (phospholipase D family member 3)
- PLEC (plectin)
- PLXNA3 (plexin A3)
- PMM1 (phosphomannomutase 1)
- PNPLA2 (patatin like domain 2, triacylglycerol lipase)
- POLR3K (RNA polymerase III subunit K)
- PPL (periplakin)
- PPP2R3A (protein phosphatase 2 regulatory subunit B''alpha)
- PRAF2 (PRA1 domain family member 2)
- PTK2B (protein tyrosine kinase 2 beta)
- RAB33B (RAB33B, member RAS oncogene family)
- RABIF (RAB interacting factor)
- RANBP6 (RAN binding protein 6)
- RETREG3 (reticulophagy regulator family member 3)
- RETSAT (retinol saturase)
- RHOF (ras homolog family member F, filopodia associated)
- RMND5B (required for meiotic nuclear division 5 homolog B)
- RNF19A (ring finger protein 19A, RBR E3 ubiquitin protein ligase)
- RPE (ribulose-5-phosphate-3-epimerase)
- RTL8C (retrotransposon Gag like 8C)
- SDC4 (syndecan 4)
- SLC1A4 (solute carrier family 1 member 4)
- SLC25A30 (solute carrier family 25 member 30)
- SLFN5 (schlafen family member 5)
- SMTN (smoothelin)
- SPIRE1 (spire type actin nucleation factor 1)
- SRR (serine racemase)
- ST3GAL1 (ST3 beta-galactoside alpha-2,3-sialyltransferase 1)
- STRADA (STE20 related adaptor alpha)
- STX12 (syntaxin 12)
- STX1A (syntaxin 1A)
- STX5 (syntaxin 5)
- STXBP1 (syntaxin binding protein 1)
- TAOK3 (TAO kinase 3)
- TAX1BP1 (Tax1 binding protein 1)
- TFCP2L1 (transcription factor CP2 like 1)
- TLE1 (TLE family member 1, transcriptional corepressor)
- TM7SF2 (transmembrane 7 superfamily member 2)
- TMOD2 (tropomodulin 2)
- TMTC2 (transmembrane O-mannosyltransferase targeting cadherins 2)
- TNFAIP1 (TNF alpha induced protein 1)
- TNFRSF1A (TNF receptor superfamily member 1A)
- TNFRSF6B (TNF receptor superfamily member 6b)
- TOR1B (torsin family 1 member B)
- TRPT1 (tRNA phosphotransferase 1)
- TSPAN33 (tetraspanin 33)
- TSPAN9 (tetraspanin 9)
- TST (thiosulfate sulfurtransferase)
- TTC7A (tetratricopeptide repeat domain 7A)
- TTLL4 (tubulin tyrosine ligase like 4)
- UACA (uveal autoantigen with coiled-coil domains and ankyrin repeats)
- VWA5B2 (von Willebrand factor A domain containing 5B2)
- ZC3H10 (zinc finger CCCH-type containing 10)
- ZER1 (zyg-11 related cell cycle regulator)
- ZFYVE28 (zinc finger FYVE-type containing 28)
- ZNF654 (zinc finger protein 654)

Down-regulated or lower (146):
- ABCC2 (ATP binding cassette subfamily C member 2)
- ACSL5 (acyl-CoA synthetase long chain family member 5)
- ADGRF1 (adhesion G protein-coupled receptor F1)
- ADGRG1 (adhesion G protein-coupled receptor G1)
- ADPRH (ADP-ribosylarginine hydrolase)
- AEN (apoptosis enhancing nuclease)
- ALDH1A3 (aldehyde dehydrogenase 1 family member A3)
- ANO1 (anoctamin 1)
- APOBEC3B (apolipoprotein B mRNA editing enzyme catalytic subunit 3B)
- APOBEC3D (apolipoprotein B mRNA editing enzyme catalytic subunit 3D)
- APOBEC3G (apolipoprotein B mRNA editing enzyme catalytic subunit 3G)
- ARHGAP28 (Rho GTPase activating protein 28)
- ARL14EPL (ARF like GTPase 14 effector protein like)
- ASIC1 (acid sensing ion channel subunit 1)
- ATE1 (arginyltransferase 1)
- BDH2 (3-hydroxybutyrate dehydrogenase 2)
- BMP4 (bone morphogenetic protein 4)
- CALHM2 (calcium homeostasis modulator family member 2)
- CASP4 (caspase 4)
- CAV2 (caveolin 2)
- CCN3 (cellular communication network factor 3)
- CELSR2 (cadherin EGF LAG seven-pass G-type receptor 2)
- COX11 (cytochrome c oxidase copper chaperone COX11)
- COX16 (cytochrome c oxidase assembly factor COX16)
- CYP1A1 (cytochrome P450 family 1 subfamily A member 1)
- DCLRE1C (DNA cross-link repair 1C)
- DONSON (DNA replication fork stabilization factor DONSON)
- DUSP9 (dual specificity phosphatase 9)
- E2F8 (E2F transcription factor 8)
- ELF1 (E74 like ETS transcription factor 1)
- ELF3 (E74 like ETS transcription factor 3)
- ELFN1 (extracellular leucine rich repeat and fibronectin type III domain containing 1)
- ELFN2 (extracellular leucine rich repeat and fibronectin type III domain containing 2)
- EMB (embigin)
- EPB41L1 (erythrocyte membrane protein band 4.1 like 1)
- EPHX4 (epoxide hydrolase 4)
- EPS8L1 (EPS8 signaling adaptor L1)
- EREG (epiregulin)
- ERRFI1 (ERBB receptor feedback inhibitor 1)
- ERVMER34-1 (endogenous retrovirus group MER34 member 1, envelope)
- F3 (coagulation factor III, tissue factor)
- FAIM (Fas apoptotic inhibitory molecule)
- FGF2 (fibroblast growth factor 2)
- FGFBP1 (fibroblast growth factor binding protein 1)
- FZD3 (frizzled class receptor 3)
- GALNT5 (polypeptide N-acetylgalactosaminyltransferase 5)
- GGT1 (gamma-glutamyltransferase 1)
- GLI2 (GLI family zinc finger 2)
- GNL3L (G protein nucleolar 3 like)
- GPAT2 (glycerol-3-phosphate acyltransferase 2, mitochondrial)
- GTF3C6 (general transcription factor IIIC subunit 6)
- HIPK1 (homeodomain interacting protein kinase 1)
- HLA-B (major histocompatibility complex, class I, B)
- HMGCR (3-hydroxy-3-methylglutaryl-CoA reductase)
- HMGCS1 (3-hydroxy-3-methylglutaryl-CoA synthase 1)
- HPSE (heparanase)
- HS3ST1 (heparan sulfate-glucosamine 3-sulfotransferase 1)
- ICAM5 (intercellular adhesion molecule 5)
- IFI35 (interferon induced protein 35)
- IFIH1 (interferon induced with helicase C domain 1)
- IFRD1 (interferon related developmental regulator 1)
- IFRD2 (interferon related developmental regulator 2)
- IQGAP2 (IQ motif containing GTPase activating protein 2)
- IRS1 (insulin receptor substrate 1)
- ITGA7 (integrin subunit alpha 7)
- ITPRID2 (ITPR interacting domain containing 2)
- IVNS1ABP (influenza virus NS1A binding protein)
- JADE2 (jade family PHD finger 2)
- JPH1 (junctophilin 1)
- KITLG (KIT ligand)
- KLK6 (kallikrein related peptidase 6)
- L3MBTL3 (L3MBTL histone methyl-lysine binding protein 3)
- LENG9 (leukocyte receptor cluster member 9)
- LRRC45 (leucine rich repeat containing 45)
- M1AP (meiosis 1 associated protein)
- MLKL (mixed lineage kinase domain like pseudokinase)
- MMACHC (metabolism of cobalamin associated C)
- MTFP1 (mitochondrial fission process 1)
- MYC (MYC proto-oncogene, bHLH transcription factor)
- NAV2 (neuron navigator 2)
- NAV3 (neuron navigator 3)
- NEK3 (NIMA related kinase 3)
- NFIA (nuclear factor I A)
- OASL (2'-5'-oligoadenylate synthetase like)
- OGFRL1 (opioid growth factor receptor like 1)
- PARP9 (poly(ADP-ribose) polymerase family member 9)
- PBX2 (PBX homeobox 2)
- PDE4B (phosphodiesterase 4B)
- PHACTR2 (phosphatase and actin regulator 2)
- PIK3AP1 (phosphoinositide-3-kinase adaptor protein 1)
- PLD6 (phospholipase D family member 6)
- PLIN2 (perilipin 2)
- PPRC1 (PPARG related coactivator 1)
- PRKX (protein kinase cAMP-dependent X-linked catalytic subunit)
- PSMB10 (proteasome 20S subunit beta 10)
- PSTPIP2 (proline-serine-threonine phosphatase interacting protein 2)
- PTBP2 (polypyrimidine tract binding protein 2)
- PTPRE (protein tyrosine phosphatase receptor type E)
- RAB27A (RAB27A, member RAS oncogene family)
- RAB3IL1 (RAB3A interacting protein like 1)
- RAP1GAP (RAP1 GTPase activating protein)
- RASSF2 (Ras association domain family member 2)
- RBM47 (RNA binding motif protein 47)
- RBPJL (recombination signal binding protein for immunoglobulin kappa J region like)
- RCHY1 (ring finger and CHY zinc finger domain containing 1)
- RCOR2 (REST corepressor 2)
- RNF141 (ring finger protein 141)
- RREB1 (ras responsive element binding protein 1)
- S100A2 (S100 calcium binding protein A2)
- S100A5 (S100 calcium binding protein A5)
- SEMA3A (semaphorin 3A)
- SEMA3B (semaphorin 3B)
- SERPINC1 (serpin family C member 1)
- SH2D5 (SH2 domain containing 5)
- SLC19A1 (solute carrier family 19 member 1)
- SLC1A3 (solute carrier family 1 member 3)
- SLC2A3 (solute carrier family 2 member 3)
- SLC38A2 (solute carrier family 38 member 2)
- SLC38A5 (solute carrier family 38 member 5)
- SLC6A6 (solute carrier family 6 member 6)
- SQLE (squalene epoxidase)
- SUMF1 (sulfatase modifying factor 1)
- SYTL3 (synaptotagmin like 3)
- TBC1D30 (TBC1 domain family member 30)
- TCEA3 (transcription elongation factor A3)
- TCF7L2 (transcription factor 7 like 2)
- TFAP4 (transcription factor AP-4)
- TNFRSF21 (TNF receptor superfamily member 21)
- TNS3 (tensin 3)
- TPD52L1 (TPD52 like 1)
- TRAF5 (TNF receptor associated factor 5)
- TRIB1 (tribbles pseudokinase 1)
- TRIM14 (tripartite motif containing 14)
- TRIM16 (tripartite motif containing 16)
- TRIM2 (tripartite motif containing 2)
- TRIML2 (tripartite motif family like 2)
- TRIP6 (thyroid hormone receptor interactor 6)
- TYRO3 (TYRO3 protein tyrosine kinase)
- UBE2E1 (ubiquitin conjugating enzyme E2 E1)
- UBE2L6 (ubiquitin conjugating enzyme E2 L6)
- VSNL1 (visinin like 1)
- ZBTB20 (zinc finger and BTB domain containing 20)
- ZC3H12A (zinc finger CCCH-type containing 12A)
- ZNF444 (zinc finger protein 444)
- ZNF618 (zinc finger protein 618)
- ZNF827 (zinc finger protein 827)
